BE-07-XI66_0.01uM
Homo sapiens, Harmonizome dataset NIBR DRUG-seq U2OS MoA Box Gene Expression Profiles

Dose=0.01uM, 1-{(S)-3-[3-(4-Chloro-phenoxy)-azetidin-1-yl]-1-hydroxymethyl-propyl}-3-(5-ethyl-[1,3,4]-thiadiazol-2-yl)-urea, Chemokine CCR3 Antagonists targeting CCR3 (Novartis, 10238083)

Link: https://pubchem.ncbi.nlm.nih.gov/compound/10238083
Set type: drug perturbation
Association: gene-drug perturbation associations by differential expression of gene following drug perturbation
Measurement: gene expression by RNA-seq

Increased expression (11):
- RPL32 (ribosomal protein L32)
- SRP14 (signal recognition particle 14)
- CST3 (cystatin C)
- MYL6 (myosin light chain 6)
- RPS28 (ribosomal protein S28)
- PPDPF (pancreatic progenitor cell differentiation and proliferation factor)
- HMOX1 (heme oxygenase 1)
- RPL31 (ribosomal protein L31)
- TMEM151B (transmembrane protein 151B)
- MFGE8 (milk fat globule EGF and factor V/VIII domain containing)
- CKLF-CMTM1 (CKLF-CMTM1 readthrough)

Decreased expression (8):
- BICD1 (BICD cargo adaptor 1)
- LIMK1 (LIM domain kinase 1)
- MOCS3 (molybdenum cofactor synthesis 3)
- GSPT1 (G1 to S phase transition 1)
- C1orf174 (chromosome 1 open reading frame 174)
- NAF1 (nuclear assembly factor 1 ribonucleoprotein)
- GPC4 (glypican 4)
- PEBP1 (phosphatidylethanolamine binding protein 1)
